# BRD-K00615600_Unable to generate chemical name O-4537-1_A549_6.0_h_10.0_um

Organism: Homo sapiens
Source: Harmonizome dataset LINCS L1000 CMAP Signatures of Differentially Expressed Genes for Small Molecules
Set type: small molecule perturbation
Association: gene-small molecule associations by differential expression of gene following small molecule perturbation
Measurement: gene expression by L1000 assay

Increased expression (33):
- MICAL2 (microtubule associated monooxygenase, calponin and LIM domain containing 2)
- NCK1 (NCK adaptor protein 1)
- IGHM (immunoglobulin heavy constant mu)
- RPP38 (ribonuclease P/MRP subunit p38)
- RGCC (regulator of cell cycle)
- RAMP1 (receptor activity modifying protein 1)
- RBP1 (retinol binding protein 1)
- ADO (2-aminoethanethiol dioxygenase)
- CDKN1A (cyclin dependent kinase inhibitor 1A)
- IGKV4-1 (immunoglobulin kappa variable 4-1)
- TERT (telomerase reverse transcriptase)
- FBXL12 (F-box and leucine rich repeat protein 12)
- ZMAT3 (zinc finger matrin-type 3)
- TACSTD2 (tumor associated calcium signal transducer 2)
- PGC (progastricsin)
- PTPRO (protein tyrosine phosphatase receptor type O)
- IGKV1-5 (immunoglobulin kappa variable 1-5)
- DKK1 (dickkopf Wnt signaling pathway inhibitor 1)
- ABCB1 (ATP binding cassette subfamily B member 1)
- GSTM3 (glutathione S-transferase mu 3)
- TPD52L1 (TPD52 like 1)
- PFKL (phosphofructokinase, liver type)
- FGFR3 (fibroblast growth factor receptor 3)
- H2BC12 (H2B clustered histone 12)
- KRT19 (keratin 19)
- H2BC12L (H2B clustered histone 12 like)
- DSP (desmoplakin)
- SESN1 (sestrin 1)
- 1060P11.3
- ABHD6 (abhydrolase domain containing 6, acylglycerol lipase)
- RELN (reelin)
- SOX9 (SRY-box transcription factor 9)
- H1-2 (H1.2 linker histone, cluster member)

Decreased expression (44):
ABCC3, ADCY1, AQP3, ATF5, CD24, CD55, CDH2, CFLAR, COL5A2, CRYBG1, CYP1B1, DDIT4, DENND1B, DPP4, DPYSL2, EFEMP1, EGFR, GNAS, GPRC5A, IGF1R, IGFBP4, MDFIC, MEIS2, NAMPT, NOTCH2,
NR2F1, NRN1, NRP1, PON2, PON3, RND3, SERPINB9, SERPINE2, SETBP1, SLC12A2, SYBU, TCF4, TCIM, TFAP2A, TFPI, TFRC, TNC, TRAF5, UGDH
